# furazolidone-4178

Organism: Homo sapiens
Source: Harmonizome dataset CMAP Signatures of Differentially Expressed Genes for Small Molecules
Set type: small molecule perturbation
Association: gene-small molecule associations by differential expression of gene following small molecule perturbation
Measurement: gene expression by microarray

Increased expression (99):
ABCC3, ACP3, ADAMTS8, AGAP2, AGT, AHSP, ANKLE2, BIRC3, BRF1, BTBD18, C3orf18, CARD9, CASP10, CD47, CEACAM5, CFAP69, CLCN4, CLCN7, CLEC2D, CROCCP3, CSH2, CYRIB, CYTH4, DAO, DAPK1,
DGAT1, DGCR2, DNAI2, DTX2, DVL2, EDA, ELP6, F13A1, FAM171A1, FKRP, GBP1, GNA15, GPR3, GPR85, H6PD, HIPK3, HLA-DOB, HNF4A, HOXB5, IFIT1, IGHA1, IL2RB, IL36G, IQCK, ITGB3,
LCOR, LEF1, LMX1B, LYL1, MAPRE3, MED25, MID1, MMP13, MN1, MTHFR, N4BP2L1, NBL1, NCOR2, NFKBIL1, NR6A1, NUDCD3, OMD, OR2F1, PCDH8, PCDHGB6, PDLIM7, PILRA, PLEKHF1, PPFIBP2, PTCRA,
PTGER3, PTPN1, PYY, RAMP2, RBM12B, RBMS2, RTN2, RXRB, S100A7, S100A8, SERPINB8, SH2D2A, SLC14A2, SOD2, SPON1, SSX1, TP53I11, TPMT, TRIP6, TRMT1, WDR55, ZER1, ZNF44, ZNF589

Decreased expression (97):
- ACSBG2 (acyl-CoA synthetase bubblegum family member 2)
- ADAMTS13 (ADAM metallopeptidase with thrombospondin type 1 motif 13)
- ADORA3 (adenosine A3 receptor)
- AGMAT (agmatinase (putative))
- AMT (aminomethyltransferase)
- AP1S1 (adaptor related protein complex 1 subunit sigma 1)
- ARHGEF28 (Rho guanine nucleotide exchange factor 28)
- ARSB (arylsulfatase B)
- ASIC3 (acid sensing ion channel subunit 3)
- AUTS2 (activator of transcription and developmental regulator AUTS2)
- B3GNT3 (UDP-GlcNAc:betaGal beta-1,3-N-acetylglucosaminyltransferase 3)
- BARX2 (BARX homeobox 2)
- BCL2A1 (BCL2 related protein A1)
- BST2 (bone marrow stromal cell antigen 2)
- BTF3P12 (basic transcription factor 3 pseudogene 12)
- C11orf21 (chromosome 11 open reading frame 21)
- C3 (complement C3)
- C5AR1 (complement C5a receptor 1)
- CD3D (CD3 delta subunit of T-cell receptor complex)
- CDK20 (cyclin dependent kinase 20)
- CILP (cartilage intermediate layer protein)
- CLEC4E (C-type lectin domain family 4 member E)
- COL19A1 (collagen type XIX alpha 1 chain)
- COPG2IT1 (COPG2 imprinted transcript 1)
- CPB1 (carboxypeptidase B1)
- CRY2 (cryptochrome circadian regulator 2)
- DBF4B (DBF4B-CDC7 kinase regulatory subunit)
- DCAF13 (DDB1 and CUL4 associated factor 13)
- DCAF4 (DDB1 and CUL4 associated factor 4)
- DCBLD2 (discoidin, CUB and LCCL domain containing 2)
- DGKE (diacylglycerol kinase epsilon)
- DLK2 (delta like non-canonical Notch ligand 2)
- DMTN (dematin actin binding protein)
- DSCAM (DS cell adhesion molecule)
- DUSP9 (dual specificity phosphatase 9)
- EPX (eosinophil peroxidase)
- EXD3 (exonuclease 3'-5' domain containing 3)
- FBXO4 (F-box protein 4)
- GABRB2 (gamma-aminobutyric acid type A receptor subunit beta2)
- GABRD (gamma-aminobutyric acid type A receptor subunit delta)
- GAMT (guanidinoacetate N-methyltransferase)
- GATA4 (GATA binding protein 4)
- GNAT2 (G protein subunit alpha transducin 2)
- GNG13 (G protein subunit gamma 13)
- GPR176 (G protein-coupled receptor 176)
- GPRIN2 (G protein regulated inducer of neurite outgrowth 2)
- GRM6 (glutamate metabotropic receptor 6)
- GSTT4 (glutathione S-transferase theta 4)
- HERC3 (HECT and RLD domain containing E3 ubiquitin protein ligase 3)
- HOXC4 (homeobox C4)
- IL17RA (interleukin 17 receptor A)
- KANSL1L (KAT8 regulatory NSL complex subunit 1 like)
- KCNK2 (potassium two pore domain channel subfamily K member 2)
- KCNN1 (potassium calcium-activated channel subfamily N member 1)
- KCNQ3 (potassium voltage-gated channel subfamily Q member 3)
- KEL (Kell metallo-endopeptidase (Kell blood group))
- KHDRBS3 (KH RNA binding domain containing, signal transduction associated 3)
- KLRG1 (killer cell lectin like receptor G1)
- KRT83 (keratin 83)
- MINAR1 (membrane integral NOTCH2 associated receptor 1)
- MMP15 (matrix metallopeptidase 15)
- NCALD (neurocalcin delta)
- NLGN1 (neuroligin 1)
- P2RY4 (pyrimidinergic receptor P2Y4)
- PACS1 (phosphofurin acidic cluster sorting protein 1)
- PLA2G2A (phospholipase A2 group IIA)
- PLSCR4 (phospholipid scramblase 4)
- PRAMEF11 (PRAME family member 11)
- PRKCE (protein kinase C epsilon)
- PSG4 (pregnancy specific beta-1-glycoprotein 4)
- PTPRM (protein tyrosine phosphatase receptor type M)
- RAB3IL1 (RAB3A interacting protein like 1)
- RAB40C (RAB40C, member RAS oncogene family)
- RAD54L2 (RAD54 like 2)
- RASIP1 (Ras interacting protein 1)
- RND1 (Rho family GTPase 1)
- RNF126P1 (ring finger protein 126 pseudogene 1)
- RNF32 (ring finger protein 32)
- RNF39 (ring finger protein 39)
- RPS4Y1 (ribosomal protein S4 Y-linked 1)
- SAA4 (serum amyloid A4, constitutive)
- SEMA3G (semaphorin 3G)
- SERGEF (secretion regulating guanine nucleotide exchange factor)
- SERPINI2 (serpin family I member 2)
- SIRT4 (sirtuin 4)
- SLC5A2 (solute carrier family 5 member 2)
- SLC66A1 (solute carrier family 66 member 1)
- TAS2R4 (taste 2 receptor member 4)
- TCP10L3 (t-complex 10 like 3 (pseudogene))
- TGFBRAP1 (transforming growth factor beta receptor associated protein 1)
- TOR4A (torsin family 4 member A)
- TSC22D4 (TSC22 domain family member 4)
- UNC119 (unc-119 lipid binding chaperone)
- VEZT (vezatin, adherens junctions transmembrane protein)
- WDR62 (WD repeat domain 62)
- WNT16 (Wnt family member 16)
- ZNF205 (zinc finger protein 205)
